Gene set: Differentially Expressed Genes In HD Vs Control Brain Endothelial Cells GSE97100
Species: Homo sapiens
Database: Enrichr library HDSigDB Human 2021
Study: GSE97100
Set type: gene signatures collected for Huntington's disease research
Resource: https://www.hdinhd.org/

Genes (159):
RAB40B, STAMBPL1, RUMY3, PRPS2, CYP24A1, PABIR2, SYT1, TRPV6, SLC9A7, CYP3A5, WNT7B, RUMY2, RAB40A, TMSB4X, RADX, ZNF385B, PJA1, SLC16A9, RGS16, FUT9, PHF6, GCNT2, CCN1, TCEAL7, ZFHX4,
DCBLD1, TCEAL9, GDNF, AHRR, NXPH2, BCL11A, CHMP1B2P, TRIM66, EFNB1, CCBE1, HS6ST2, SYNPO2, TCEAL1, PLAC8, RPS4X, SLC8A1, DBP, SLC25A48, CXCL14, BEX1, TRANK1, CD82, MORF4L2, PRAG1, KIF26B,
DACH1, ATP11C, BMP7, RAB9A, MSRB3, ENOX2, EIF1AY, MSI2, TSPAN15, DPP10, FAM131B, MRC2, CDKN1C, MOCS1, TMEFF2, SRPX2, ENC1, STK26, PTPRD, SEPTIN5, ABCA5, VGF, SMARCA1, TAB3, FHOD3,
DOCK11, TLN2, STAG2, OVOL1, TCEAL5, PCDH7, SSC4D, SLC16A12, ADAMTS18, ST6GALNAC3, MOSPD1, SP6, SMS, CEBPA, TXNIP, TMEM92, RUMY1, AKAP12, EPB41L4B, FIRRE, PTHLH, CCN2, CALHM5, OCRL, SLC18A3,
TCEAL8, SCHIP1, IGFBP7, KLHL13, BTG2, RPS6KA3, OFD1, HPGD, WDR44, NEXN, CELSR1, SAT1, HERPUD1, GJA5, CD22, ADAMTS6, GALNT10, MORC4, MYH14, TMEM200A, KCNMA1, BEX3, ARSJ, MTM1, RUMY4,
TRAPPC2, MAML2, TCEAL3, ELAVL2, PUDP, CLDN15, ARRB1, GPRIN1, FAM199X, RAB40AL, BMP5, RAB39B, SERTAD4, MBNL3, TCEANC, BEX2, S100A4, NFATC2, GRAMD2A, MYO7A, RHOBTB2, PRDX4, TRPS1, SLC4A8, NKAIN1,
ATP1A2, EIF1AX, IGFBP4, BCLAF3, MERTK, BST2, C5, GEMIN8, POPDC2
